Organism: Homo sapiens
Source: Enrichr library RummaGEO DrugPerturbations 2025
Set type: genes differentially expressed after treatment with a drug or compound
Resource: https://rummageo.com/

Up-regulated or higher (1386):
ABCB1, ABCE1, ABHD13, ABHD2, ABHD3, ABLIM1, ABRACL, ABRAXAS2, ACAD8, ACADM, ACBD7, ACSL1, ACTBL2, ACTR10, ACTR2, ACTR3, ADAM22, ADAMTS1, ADAT1, ADGRB1, ADGRB3, ADGRE5, ADGRL3, ADI1, AFAP1,
AFAP1L2, AGFG1, AGGF1, AGK, AGL, AGPS, AK1, ALDH1L2, ALG11, ALG8, AMER1, AMZ2, ANKIB1, ANKRD11, ANKRD34B, ANKRD7, ANKS1A, ANO5, ANXA11, ANXA3, AP1G1, AP1S3, AP3M1, AP4E1, APBB1,
API5, APIP, ARCN1, ARF4, ARFGEF1, ARGLU1, ARHGAP11A, ARHGAP17, ARHGAP21, ARHGEF1, ARHGEF5, ARHGEF7, ARID3A, ARID5A, ARL5A, ARL6, ARL6IP5, ARL8B, ARMCX3, ARMCX4, ARMCX5, ARPC2, ARPP19, ARSJ, ASAH2B,
ASF1A, ASPH, ASPHD2, ASPM, ATF6B, ATF7IP2, ATG3, ATMIN, ATP11B, ATP11C, ATP13A3, ATP5MF, ATP5MK, ATP6V0A1, ATP6V1C1, ATP8B1, ATP8B2, ATRNL1, AUP1, B2M, BAG2, BASP1, BATF3, BAZ2B, BCCIP,
BCHE, BCORL1, BDH2, BEND7, BEX2, BEX4, BHLHA15, BIRC5, BMS1, BNC1, BOLA3, BORCS7, BRCA2, BRCC3, BRD3OS, BRD7, BRWD1, BUB1B, BUB3, C11orf58, C18orf54, C1GALT1C1L, C5orf15, C5orf63, C8orf76,
CA2, CAB39, CADM4, CALCOCO1, CALD1, CALM1, CALM2, CAMK1G, CAMKV, CAMSAP2, CAMTA1, CASK, CASP3, CASP7, CASP8, CASP8AP2, CAV1, CAV2, CBR3, CBR4, CBX1, CC2D1A, CC2D2A, CCDC138, CCDC149,
CCDC186, CCDC22, CCDC3, CCDC34, CCDC47, CCDC50, CCDC86, CCDC88A, CCDC90B, CCNB1, CCND3, CCNYL1, CCT6A, CCT7, CCT8, CCZ1B, CD302, CD40, CD47, CD83, CD9, CDC20, CDC42, CDC50A, CDC6,
CDH12, CDK11A, CDK12, CDK5, CDK5RAP1, CDKN2B, CDR2, CELF5, CENPA, CENPE, CENPH, CENPK, CENPS-CORT, CEP104, CEP135, CEP15, CEP162, CEP43, CEP44, CEP76, CEP78, CEP95, CERS6, CETN3, CHCHD1,
CHCHD7, CHD1, CHML, CHMP1B, CHMP4B, CHORDC1, CHPF2, CHPT1, CHUK, CIAO2A, CIBAR1, CILK1, CKAP2L, CLCN4, CLINT1, CLIP4, CLSTN1, CMPK1, CMTM3, CNEP1R1, CNOT11, COA1, COA3, COA7, COBLL1,
COL12A1, COL4A4, COL4A5, COL4A6, COMMD2, COMMD8, COPB1, COPS2, COPS4, COX11, COX16, COX6C, COX7A2L, CPE, CPNE3, CPQ, CPSF3, CPVL, CREBL2, CRMP1, CSNK1G3, CSNK2A2, CSTF2, CSTPP1, CTAGE8,
CTBP2, CTDSPL, CTIF, CTNNAL1, CTNNB1, CTNNBIP1, CTSA, CTSV, CTXN1, CUL2, CWC15, CWC22, CXCL2, CXCL3, CYB5A, CYCS, CYP2R1, CYP4X1, CYRIB, CYTH1, DARS1, DBR1, DCAF13, DDHD2, DDI2,
DDIAS, DDX1, DDX18, DDX46, DDX5, DDX52, DDX56, DENND10, DENND4A, DEPDC1B, DFFA, DGAT1, DGKZ, DHFR, DHRS7, DHX15, DHX29, DHX36, DIMT1, DLG1, DMAC1, DMRTA1, DMXL2, DNAH14, DNAH17,
DNAJA1, DNAJC10, DNAJC11, DNAJC12, DNAJC15, DNAJC2, DNAJC24, DNAJC7, DNMT3B, DOLK, DPAGT1, DPEP2, DPH6, DPYSL4, DSC3, DSCC1, DSTN, DUSP22, DUSP3, DUSP8, DUT, DYNC1I2, DYNC1LI2, DYNC2LI1, DYNLL2,
DYNLT3, DYRK2, E2F5, EBAG9, EBNA1BP2, ECHDC1, ECT2, EDC4, EDIL3, EFHD2, EFR3A, EGR1, EI24, EID1, EID2, EIF3J, EIF4E, EIF4E3, EIF4G1, EIF4G2, EIF5A2, EIF5B, ELMOD2, ELOVL2, ELOVL4,
ELOVL6, ELP2, EMB, EMX2, ENAH, ENGASE, ENKD1, ENTPD7, EPCAM, EPHA7, EPM2AIP1, EPS8L1, ERAP2, ERC2, ERCC4, ERCC6L, ERICH5, ERLEC1, ERP44, ESF1, ETV1, EXOC6, EYA4, F2R, F2RL1,
FA2H, FAIM, FAM111B, FAM135A, FAM241A, FAM78A, FAM81A, FAM8A1, FAM91A1, FANCB, FARSB, FASTKD1, FASTKD2, FAXC, FBLL1, FBXO28, FBXO3, FBXO30, FBXO45, FBXO9, FEZ2, FIG4, FKBP1A, FNDC3A, FRA10AC1,
FRMPD4, FSTL5, FTSJ1, FUBP1, FXN, FYCO1, FYTTD1, FZD6, G3BP1, GABARAPL2, GALM, GALNT12, GALNT15, GAPVD1, GCA, GCFC2, GCLC, GCSH, GDF15, GDF7, GDI2, GEMIN5, GEMIN6, GFM1, GFUS,
GGH, GJB7, GJD3, GK, GLB1L2, GLO1, GLRX, GLRX2, GLRX3, GLT8D2, GMIP, GMPR, GMPS, GNB1, GNB4, GNG10, GNG11, GNL3, GNL3L, GNPDA2, GOLGA2, GOLGA4, GOLGA7B, GOLGB1, GOLM1,
GORASP2, GPATCH4, GPD2, GPM6B, GPR160, GPR37, GREB1L, GRN, GSPT1, GSPT2, GSTO1, GTF2A2, GTF2H4, GTF2H5, GTF3C1, GTF3C3, GTPBP3, GUCY1B1, GUF1, HACD2, HADHA, HADHB, HAUS1, HAUS3, HAUS6,
HAUS7, HAX1, HCCS, HDAC5, HDAC8, HELZ2, HEXB, HID1, HIF1AN, HMG20B, HMGA2, HMGB1, HMMR, HNRNPA2B1, HNRNPA3, HNRNPD, HNRNPH1, HNRNPH3, HNRNPR, HNRNPU, HOOK1, HP1BP3, HPGD, HPSE, HSD17B4,
HSPA1A, HSPA4, HSPA4L, HSPA5, HSPA8, HSPH1, HTATSF1, HYCC2, HYLS1, HYPK, ICMT, IDNK, IER3IP1, IFIH1, IFIT1, IFIT5, IFNAR1, IFNGR1, IFRD2, IFT54, IFTAP, IGF2BP3, IGFBPL1, IGLON5, IKZF5,
IL6R, ILDR2, INPP5E, INPP5F, INTS8, IPO7, IQGAP3, IQSEC1, IRF2, IRGQ, ISOC1, ITGA1, ITGA6, ITGAV, ITGB3BP, ITM2B, ITSN1, ITSN2, IWS1, JPH3, JPT1, JTB, JUN, JUP, KBTBD6,
KBTBD8, KCNH8, KCTD12, KCTD20, KDELR2, KDSR, KHDC4, KIDINS220, KIF11, KIF14, KIF16B, KIF1B, KIF20A, KIF20B, KIF23, KIF3A, KIF3C, KIF5B, KIF5C, KIFBP, KLHL23, KLHL41, KLHL5, KLHL8, KLHL9,
KPNA1, KPNA3, L3MBTL3, LACTB, LACTB2, LAMP2, LARS1, LAS1L, LDOC1, LGALS8, LGR4, LHFPL2, LIG4, LIN28B, LIN9, LITAF, LMAN1, LMNA, LONRF2, LPAR2, LPCAT2, LRCH2, LRFN1, LRIF1, LRRC34,
LRRC59, LRRC70, LSM5, LTN1, LTV1, LUC7L3, LXN, LY6E, LY6G5B, LYAR, LYN, LYRM7, LYSMD3, LZTS1, MACROH2A1, MACROH2A2, MAD2L1, MAFK, MAGED2, MAGEH1, MALT1, MAN1A2, MANSC1, MAP1LC3A, MAP2K6,
MAP3K10, MAP3K7, MAP4K4, MAP7, MAP9, MAPRE2, MARCHF5, MARCHF8, MATCAP2, MBD1, MBNL2, MBTPS2, MCF2L, MCM10, MCTP2, MCTS1, MDH1, MED13, MEIS3, MEN1, MESD, METTL26, METTL5, MEX3C, MFF,
MFN1, MFSD1, MIA3, MIER3, MINDY2, MIS18A, MIX23, MKI67, MKKS, MLF1, MMACHC, MMADHC, MMGT1, MMP1, MOCOS, MOCS1, MORC4, MORF4L2, MOXD1, MPHOSPH6, MPLKIP, MPPE1, MPZ, MPZL1, MPZL2,
MRAP2, MRAS, MREG, MRFAP1, MRPL11, MRPL19, MRPL3, MRPL30, MRPL39, MRPL50, MRPS10, MRPS18C, MRPS23, MRS2, MSI2, MSL3, MTDH, MTM1, MTMR1, MTMR2, MTNAP1, MTREX, MTRF1L, MXD1, MYEF2,
MYO5A, N4BP2L2, NAA15, NAALAD2, NABP1, NAE1, NALF2, NAP1L2, NARS1, NCAM1, NCBP1, NCBP2, NCLN, NDC80, NDFIP1, NDST4, NDUFA1, NDUFA5, NDUFAB1, NDUFAF2, NDUFB3, NDUFC2, NDUFV2, NECTIN2, NEDD4L,
NEK3, NFATC2IP, NFKB1, NFU1, NHLRC3, NIFK, NIPSNAP3A, NKAP, NKRF, NLK, NLRC5, NME1, NME5, NMT2, NOL11, NOL6, NOL8, NOP58, NPTX1, NPY1R, NR2E1, NRBF2, NRG2, NRIP1, NRP1,
NSA2, NSMCE4A, NSUN6, NTAN1, NTS, NUDT10, NUDT12, NUDT13, NUF2, NUFIP2, NUP205, NUS1, NXT2, OAS3, OAZ2, OCIAD1, OCIAD2, ODF2L, OGFOD1, OLIG2, OPTN, OR1F1, ORAI2, ORC4, ORMDL3,
OSBPL11, OSBPL1A, OSGEPL1, OSTC, OSTM1, OTUD1, OTUD6B, PABPC1L, PABPC4L, PAFAH1B2, PAK1IP1, PALM, PALS2, PAQR3, PARP14, PBX1, PCDH9, PCDHA10, PCF11, PCMT1, PCYOX1, PCYT1A, PDCD5, PDCD7, PDE12,
PDE5A, PDE8B, PDPN, PDS5A, PDZD8, PERP, PEX12, PGGT1B, PGM2L1, PGM3, PGR, PGRMC2, PHF14, PHF20L1, PHF6, PHIP, PHKB, PIBF1, PICALM, PIGA, PIGM, PIK3C2A, PIK3C3, PIN4, PIP5K1C,
PJA1, PKHD1, PKIG, PKN2, PLA2G12A, PLCXD2, PLEKHA1, PLEKHB1, PLK1, PLPP6, PM20D1, PM20D2, PMM2, PMP22, PNO1, PNPT1, POFUT1, POLG2, POLR3E, POMT1, POU3F2, PPARG, PPIC, PPID, PPIG,
PPIL1, PPP1R14B, PPP1R9B, PPP2CB, PPP2R2C, PPP3CB, PRDM2, PRKD2, PRNP, PROC, PROS1, PROSER1, PRPF40A, PRPS2, PRR11, PRRG1, PRSS23, PRUNE1, PRX, PRXL2A, PRXL2C, PSMD1, PSMD11, PSMD12, PSME3,
PSME4, PSMG1, PSTPIP2, PTPN3, PTTG1, PTTG1IP, PUDP, PURA, PUS7, PUS7L, PWWP3A, PXDN, PXMP4, QPCT, QRFPR, QTRT2, RAB11A, RAB12, RAB18, RAB27A, RAB29, RAB2A, RAB33B, RABGGTB, RAD18,
RAD50, RADX, RAI1, RAI14, RALB, RANBP6, RAP2A, RAP2C, RARS1, RASA2, RASGRF2, RASL10B, RASSF3, RAVER2, RB1CC1, RBBP6, RBL1, RBL2, RBM12, RBM12B, RBM3, RBM45, RBM47, RBMXL1, RBP7,
RBPMS2, RCC2, REDIC1, REEP5, REPS1, REPS2, REV3L, RFC3, RFK, RHPN1, RIMS2, RIOK1, RIOX2, RIPK2, RIPPLY3, RMC1, RMP24, RNASEH1, RNASEH2C, RNASEL, RNF128, ROCK1, RPE, RPF2, RPGR,
RPRD1A, RPS27L, RPS6KA3, RPS6KB1, RRP15, RRP1B, RRP36, RRS1, RSRC1, RSU1, RTL5, RTL8A, RTL8B, RTL8C, RTN4, RWDD1, RWDD4, S100A11, S1PR3, SAAL1, SAMD9, SAP30L, SAPCD2, SAR1A, SAR1B,
SCG3, SCGB1D1, SCML2, SCN3B, SCRN1, SDAD1, SEC11C, SEC22B, SEC23IP, SEC24A, SEC31A, SEC61A1, SEC61B, SEC62, SECISBP2L, SELENOF, SELENOK, SELENOT, SEM1, SEMA3A, SERP1, SERPINB1, SERPINB6, SETX, SF3B6,
SFPQ, SGCE, SGMS2, SGO1, SGO2, SH2D3C, SH3BGRL3, SH3D19, SH3KBP1, SHCBP1, SHTN1, SIM1, SKA1, SKA2, SKP1, SLC16A2, SLC18B1, SLC22A17, SLC25A23, SLC25A24, SLC25A27, SLC25A32, SLC25A43, SLC25A46, SLC27A2,
SLC31A1, SLC35A1, SLC35B1, SLC35B4, SLC35F5, SLC38A9, SLC39A6, SLC39A8, SLC4A2, SLC4A7, SLC7A6, SLC9A7, SLC9D1, SLCO5A1, SLIT2, SLITRK3, SLITRK5, SLK, SMARCA1, SMARCA2, SMARCA5, SMCHD1, SMIM29, SMIM3, SMIM30,
SNAP23, SND1, SNPH, SNRNP27, SNRPB2, SNRPD2, SNX15, SNX16, SNX19, SNX3, SNX4, SOCS6, SON, SOS1, SOWAHC, SOX2, SPA17, SPAG1, SPAG16, SPAG9, SPC25, SPCS2, SPCS3, SPDL1, SPIN3,
SPMIP4, SPOCK3, SPPL2A, SPRED1, SPRED2, SRBD1, SREK1IP1, SRI, SRP14, SRP19, SRPK1, SRPRA, SRPRB, SRSF1, SRSF2, SRSF3, SRSF5, SRSF8, SS18, SSB, SSBP1, SSR1, SSR3, SSU72, STAT1,
STAT5B, STK10, STK24, STK33, STK36, STMP1, STOM, STON1-GTF2A1L, STRADB, STRN, STX3, STXBP5, SUB1, SUCLG1, SUCLG2, SUMO1, SUZ12, SVIP, SYCP2, SYK, SYNCRIP, SYNJ1, SYTL5, TAB3, TACC1,
TAF2, TAF9B, TAGLN2, TAOK1, TAPBP, TASOR2, TAX1BP1, TBC1D8B, TCEAL8, TCEAL9, TCF7L2, TCHH, TCHP, TERF1, TEX15, TEX2, TEX261, TEX9, TFAM, TFAP2A, TFCP2L1, TFE3, TFPI, TFPI2, TGFBR2,
THAP12, THNSL2, THOC2, TIGD2, TIMM23, TIMM8A, TJP1, TLK2, TM9SF2, TM9SF3, TMA7, TMBIM1, TMED7, TMED9, TMEM109, TMEM126B, TMEM144, TMEM151B, TMEM165, TMEM167A, TMEM168, TMEM33, TMEM50B, TMEM59, TMEM67,
TMOD1, TMOD2, TMOD3, TMSB10, TMSB15B, TMX3, TNFRSF12A, TNPO1, TOMM5, TOMM70, TOP1, TOP2A, TOP2B, TOPBP1, TP53I11, TP53RK, TPD52L1, TPGS2, TPM4, TPMT, TPP2, TPX2, TRAK2, TRAM1, TRAM2,
TRAPPC8, TRIM14, TRIM27, TRIM5, TRIM59, TRIM6-TRIM34, TRIP12, TRMT10B, TRMT6, TRNT1, TRO, TRPC4, TRUB1, TSC22D2, TSLIG3A, TSLIG3B, TSPAN13, TSPAN15, TSPAN6, TTC14, TTC39C, TTC4, TTK, TTL, TUB,
TUBB4A, TUBGCP4, TUT7, TXNDC9, TXNIP, TXNL1, TXNL4A, TYW5, U2SURP, UBA3, UBE2D1, UBE2D3, UBE2E1, UBE2E3, UBE2G2, UBE2K, UBE2Q1, UBL3, UBLCP1, UBQLN1, UBR2, UEVLD, UFM1, UGDH, UGP2,
UHMK1, UQCRB, URI1, USP21, USP27X, USP32, USP48, USP6NL, UTP14A, UTP15, UTP3, UTP6, VAMP7, VASP, VBP1, VDAC1, VGLL2, VMA21, VPS13C, VPS26A, VPS37B, VPS50, VPS72, VSTM2B, WAPL,
WASF3, WASHC5, WDR11, WDR35, WDR45, WDR48, WHRN, WIPI1, WNK3, WNT11, WWP1, XPA, XPO1, XPO4, XTBD1, YES1, YIF1B, YIPF4, YOD1, YTHDC2, YWHAQ, YY2, ZBED5, ZBTB10, ZBTB33,
ZBTB38, ZC3H13, ZC3H15, ZCCHC10, ZCCHC4, ZDHHC6, ZDHHC9, ZFC3H1, ZFP30, ZFP82, ZFYVE16, ZFYVE28, ZHX1, ZIK1, ZMYM1, ZMYND11, ZNF100, ZNF136, ZNF212, ZNF215, ZNF22, ZNF224, ZNF225, ZNF226, ZNF234,
ZNF235, ZNF24, ZNF276, ZNF28, ZNF283, ZNF285, ZNF302, ZNF320, ZNF322, ZNF331, ZNF334, ZNF354B, ZNF37A, ZNF404, ZNF429, ZNF43, ZNF433, ZNF440, ZNF441, ZNF442, ZNF45, ZNF480, ZNF485, ZNF493, ZNF501,
ZNF514, ZNF518A, ZNF540, ZNF550, ZNF563, ZNF569, ZNF571, ZNF595, ZNF625, ZNF66, ZNF664, ZNF671, ZNF677, ZNF700, ZNF701, ZNF708, ZNF711, ZNF726, ZNF730, ZNF738, ZNF761, ZNF774, ZNF780A, ZNF780B, ZNF792,
ZNF793, ZNF81, ZNF813, ZNF83, ZNF85, ZNF879, ZNF888, ZNF91, ZNF93, ZRANB2, ZYX

Down-regulated or lower (549):
ABR, ACLY, ACO2, ACTG1, ACVR1B, ADAM15, ADAMTS13, ADIPOR2, ADM2, AFF2, AGPAT5, AHCYL1, AKAP10, AKAP17A, AKR1A1, ALDH1A2, ALDH2, ALDH6A1, ALG12, ALKBH1, ALKBH5, AP1G2, AP3B2, AP5S1, APAF1,
APEX1, APOBEC3C, ARG2, ARMCX2, ARRB2, ASNS, ATF4, ATF6, ATP2A2, ATP5F1B, ATP6V1B2, ATP6V1E1, ATXN10, ATXN2L, BCKDHA, BCOR, BICDL1, BMP2, BNIP3L, BRD2, BTBD2, BTBD6, BTBD7, BTG1, C1D,
C1QBP, C22orf39, C8orf58, CALCB, CAMKK1, CAMKK2, CAPN1, CARS2, CBX2, CCAR2, CCDC174, CCNB1IP1, CCNT1, CD99, CDC42BPB, CDH15, CDK16, CDT1, CENPV, CEP170, CERS1, CHD3, CHMP4C, CHMP7, CHST3,
CIRBP, CKS1B, CLK3, CLU, CNOT7, CNRIP1, CNTN4, COASY, COL2A1, COL6A1, COMT, COPS3, COQ6, CORO1C, COX6A1, CPNE7, CRAT, CS, CSNK1E, CTDNEP1, CTSB, CYB5D1, CYB5D2, CYB5R3, CZIB,
DAND5, DBT, DCAF11, DCTN2, DCTN4, DCXR, DDIT3, DDIT4, DDR2, DDTL, DDX11, DDX54, DERL2, DLC1, DLGAP1, DLST, DNHD1, DPYSL2, DTL, DVL2, EBF2, ECH1, EEF1A1, EIF1, EIF2D,
EIF2S3, EIF3D, EIF3L, EIF4A1, EIF4A3, EIF4B, EIF5AL1, ELP5, ENO2, ENPEP, EPPK1, ERG28, ERI1, ERP29, ESS2, ESYT1, EXTL3, F8, FADS2, FAM120C, FAM161B, FAM216A, FASN, FCF1, FDFT1,
FDPS, FERMT2, FKBP10, FLAD1, FLCN, FLNA, FLRT2, FN1, FOXM1, FOXN3, FOXRED2, FSTL1, FXR2, FZD1, FZD7, G6PC3, GABARAPL1, GALP, GAS2L1, GDI1, GEMIN4, GGA1, GGT1, GLOD4, GMPR2,
GNAS, GNAZ, GPBP1L1, GPS2, GPT2, GRM8, GSE1, GSTP1, GTPBP6, GUCD1, GXYLT1, HASPIN, HAUS4, HECTD1, HHAT, HIRA, HMBOX1, HNRNPUL1, HOXA5, HOXA6, HOXB6, HOXB9, HOXC11, HOXC4, HPS4,
HS3ST3A1, HSPG2, IBA57, ID1, ID2, ID3, IGF2R, IL17RA, INO80, INTS10, INTS7, INTS9, JAG1, JAG2, JOSD1, KANK2, KANSL2, KCNJ8, KCNK1, KCTD13, KCTD15, KCTD9, KDM4A, KDM5C, KDM6A,
KDM6B, KIAA0753, KIF13B, KLF10, KLHL22, KMT5A, LAMA5, LETMD1, LGMN, LIMCH1, LLGL1, LMF2, LOC102724023, LOC102724560, LOC112694756, LONP1, LONRF1, LONRF3, LPCAT3, LPL, LRRC41, LRRC8D, LSM14B, LTAP1, LYPD1,
MANBAL, MAP1B, MAP2K4, MAPK1, MAPK12, MAPK7, MCPH1, MCRIP2, MDH2, MDK, MED13L, MEPCE, METTL17, METTL25B, MFHAS1, MGST1, MIURF, MLLT11, MLST8, MMAB, MPDU1, MPRIP, MRM3, MRPL55, MRPS18B,
MSX2, MTA1, MTG1, MTUS1, MVD, MXRA7, MYBBP1A, MYH10, MYH9, MYL6B, MYOM2, NAA38, NAT8, NBPF15, NCAPH2, NCOA3, NCSTN, NDEL1, NDNF, NEFL, NEFM, NEIL2, NEK9, NFE2L1, NFKBIL1,
NHLRC1, NID2, NIPAL3, NKX3-1, NNT, NOG, NR4A1, NTN1, NUDT18, NUP88, NXN, NXPH4, OS9, PAX9, PCBP2, PCK2, PCM1, PCP4L1, PDXP, PELP1, PFN1, PHACTR1, PHB2, PHF23, PHGDH,
PIPOX, PITPNA, PLA2G6, PLCXD1, PLD3, PLD6, PLS3, PLXNA3, PLXNB2, PMS2, PNMA1, POGZ, POLDIP3, POLE, POLR1A, POLR1B, POLR2A, POLR3D, POT1, POTEF, PPIE, PPP1R12B, PPP2R2A, PPP3CC, PPP4R3A,
PPY, PRR14L, PSEN1, PSMB5, PSMC1, PSMD5, PSPH, PTCHD1, PTGER2, PTMS, PYGL, QARS1, RAB34, RAB38, RACK1, RAD23A, RAN, RANGRF, RBBP7, RBM10, RBM23, RFTN1, RGS7, RILPL1, RIN3,
RNF167, RNPS1, RPAIN, RPL10A, RPL18, RPL19, RPL26, RPL28, RPL3, RPL37, RPL41, RPL6, RPL8, RPLP0, RPLP1, RPS11, RPS16, RPS2, RPS27, RPS4X, RPS5, RPS6KA5, RPS8, RPS9, RTL6,
RYR2, S100A9, S100PBP, SACK1G, SACK1H, SAMD1, SAMD11, SART3, SAT2, SBNO1, SCARF2, SCD, SCIN, SCO1, SCUBE1, SDC2, SDHA, SDK1, SENP3, SFTPA2, SGCD, SHISA2, SHMT1, SHMT2, SIPA1L1,
SLC20A1, SLC25A1, SLC25A10, SLC25A11, SLC25A29, SLC25A3, SLC25A37, SLC25A6, SLC2A1, SLC38A1, SLC39A14, SLC41A3, SLC43A1, SLC6A8, SLC6A9, SLC7A1, SLC7A2, SMAD6, SMAD9, SMARCD1, SMCR8, SMG6, SMG9, SNCA, SNX6,
SOX11, SOX7, SPAG7, SPECC1L, SPON1, SREBF1, SREBF2, SRR, SRSF4, ST13, ST3GAL3, STAC3, STC2, STMN3, SULF2, SULT1A1, SULT4A1, SUMF2, SUN1, SUPT16H, TBC1D22A, TBC1D3L, TBC1D5, TCF20, TCF25,
TENM3, TENT5C, THOC5, TLCD3A, TLE3, TMBIM6, TMED10, TMED4, TMEM101, TMEM179, TMSB4X, TMTC1, TNFRSF10A, TNFRSF10B, TNFRSF10D, TNKS, TNNC1, TNRC18, TOP3A, TOX4, TRIM28, TRIM35, TRIM65, TRIP6, TRMT2A,
TRMU, TSC22D3, TSPAN12, TSPO, TSR1, TTC19, TTLL1, TUSC3, TXN2, TXNDC16, TXNDC17, UBB, UBE2G1, UBE2M, UBE2QL1, UCP2, UNC13A, UNC5D, UNG, UROD, USP11, USP25, VIM, VPS37A, VPS53,
VTA1, WASF2, WBP2, WDR45B, XPO7, XRCC3, XRCC6, YIPF3, YWHAE, ZBED4, ZBTB18, ZBTB25, ZC3H14, ZFX, ZNF141, ZNF395, ZNF410, ZNF503, ZNF584, ZNF740, ZNF747, ZNF76, ZSWIM8, ZZEF1

Gene list: GSE158834 7 V 8 PALMITIC ACID HUMAN
Study: GSE158834
